Organism: Homo sapiens
Source: Harmonizome dataset Tahoe Therapeutics Tahoe 100M Perturbation Atlas
Set type: drug perturbation
Association: gene-drug perturbation associations by differential expression of gene following drug perturbation
Measurement: gene expression by RNA-seq

Increased expression (100):
- PDE10A (phosphodiesterase 10A)
- GBE1 (1,4-alpha-glucan branching enzyme 1)
- ZNF292 (zinc finger protein 292)
- CENPF (centromere protein F)
- PCCA (propionyl-CoA carboxylase subunit alpha)
- RAD51B (RAD51 paralog B)
- RIT2 (Ras like without CAAX 2)
- CTNNA1 (catenin alpha 1)
- REV3L (REV3 like, DNA directed polymerase zeta catalytic subunit)
- ROBO1 (roundabout guidance receptor 1)
- PDE4B (phosphodiesterase 4B)
- GPCPD1 (glycerophosphocholine phosphodiesterase 1)
- ATAD2 (ATPase family AAA domain containing 2)
- PLOD2 (procollagen-lysine,2-oxoglutarate 5-dioxygenase 2)
- POLR2B (RNA polymerase II subunit B)
- XPO1 (exportin 1)
- ELL2 (elongation factor for RNA polymerase II 2)
- CKAP5 (cytoskeleton associated protein 5)
- DTNA (dystrobrevin alpha)
- ITGAV (integrin subunit alpha V)
- YWHAQ (tyrosine 3-monooxygenase/tryptophan 5-monooxygenase activation protein theta)
- H1-4 (H1.4 linker histone, cluster member)
- NCKAP5 (NCK associated protein 5)
- NUP58 (nucleoporin 58)
- SASH1 (SAM and SH3 domain containing 1)
- H1-2 (H1.2 linker histone, cluster member)
- BNIP3 (BCL2 interacting protein 3)
- RTN4 (reticulon 4)
- UBR5 (ubiquitin protein ligase E3 component n-recognin 5)
- EGLN1 (egl-9 family hypoxia inducible factor 1)
- PGAP1 (post-GPI attachment to proteins inositol deacylase 1)
- ADARB2 (adenosine deaminase RNA specific B2 (inactive))
- MBNL2 (muscleblind like splicing regulator 2)
- RNF145 (ring finger protein 145)
- ZEB1 (zinc finger E-box binding homeobox 1)
- PTBP2 (polypyrimidine tract binding protein 2)
- CDK8 (cyclin dependent kinase 8)
- FHIT (fragile histidine triad diadenosine triphosphatase)
- DPY19L1 (dpy-19 like C-mannosyltransferase 1)
- CD24 (CD24 molecule)
- HSD17B12 (hydroxysteroid 17-beta dehydrogenase 12)
- PDE4D (phosphodiesterase 4D)
- KCND2 (potassium voltage-gated channel subfamily D member 2)
- NFIA (nuclear factor I A)
- NRXN1 (neurexin 1)
- NBAS (NBAS subunit of NRZ tethering complex)
- GRB10 (growth factor receptor bound protein 10)
- BCLAF1 (BCL2 associated transcription factor 1)
- SCAF8 (SR-related CTD associated factor 8)
- KDM1A (lysine demethylase 1A)
- CADM1 (cell adhesion molecule 1)
- CDC42BPA (CDC42 binding protein kinase alpha)
- LSAMP (limbic system associated membrane protein)
- HLTF (helicase like transcription factor)
- LIMCH1 (LIM and calponin homology domains 1)
- PTBP3 (polypyrimidine tract binding protein 3)
- FAT1 (FAT atypical cadherin 1)
- PTPN12 (protein tyrosine phosphatase non-receptor type 12)
- TBC1D5 (TBC1 domain family member 5)
- DST (dystonin)
- RUNX1T1 (RUNX1 partner transcriptional co-repressor 1)
- ASCL1 (achaete-scute family bHLH transcription factor 1)
- RB1CC1 (RB1 inducible coiled-coil 1)
- LIFR (LIF receptor subunit alpha)
- AGBL4 (AGBL carboxypeptidase 4)
- PNN (pinin, desmosome associated protein)
- CHD1 (chromodomain helicase DNA binding protein 1)
- PPME1 (protein phosphatase methylesterase 1)
- HNRNPR (heterogeneous nuclear ribonucleoprotein R)
- MACROD2 (mono-ADP ribosylhydrolase 2)
- FKBP9 (FKBP prolyl isomerase 9)
- NCOR1 (nuclear receptor corepressor 1)
- AHR (aryl hydrocarbon receptor)
- BRWD3 (bromodomain and WD repeat domain containing 3)
- NGLY1 (N-glycanase 1)
- ATP2C1 (ATPase secretory pathway Ca2+ transporting 1)
- WWOX (WW domain containing oxidoreductase)
- NAMPT (nicotinamide phosphoribosyltransferase)
- TOP2B (DNA topoisomerase II beta)
- PDS5B (PDS5 cohesin associated factor B)
- NLGN1 (neuroligin 1)
- YEATS2 (YEATS domain containing 2)
- BCAS3 (BCAS3 microtubule associated cell migration factor)
- PCM1 (pericentriolar material 1)
- TXNIP (thioredoxin interacting protein)
- DPYSL3 (dihydropyrimidinase like 3)
- TENT5A (terminal nucleotidyltransferase 5A)
- VOPP1 (VOPP1 WW domain binding protein)
- ERGIC2 (ERGIC and golgi 2)
- CDH10 (cadherin 10)
- SFPQ (splicing factor proline and glutamine rich)
- CHKA (choline kinase alpha)
- PIAS2 (protein inhibitor of activated STAT 2)
- P4HA1 (prolyl 4-hydroxylase subunit alpha 1)
- STAT1 (signal transducer and activator of transcription 1)
- ARHGAP11A (Rho GTPase activating protein 11A)
- FCHSD2 (FCH and double SH3 domains 2)
- PIK3C3 (phosphatidylinositol 3-kinase catalytic subunit type 3)
- ZNF326 (zinc finger protein 326)
- MTR (5-methyltetrahydrofolate-homocysteine methyltransferase)

Decreased expression (100):
- PTMA (prothymosin alpha)
- GAPDH (glyceraldehyde-3-phosphate dehydrogenase)
- HSPA5 (heat shock protein family A (Hsp70) member 5)
- HSP90AA1 (heat shock protein 90 alpha family class A member 1)
- FTL (ferritin light chain)
- VGF (VGF nerve growth factor inducible)
- SNAP25 (synaptosome associated protein 25)
- ACTG1 (actin gamma 1)
- INHBA (inhibin subunit beta A)
- HSP90B1 (heat shock protein 90 beta family member 1)
- EGR1 (early growth response 1)
- CALCA (calcitonin related polypeptide alpha)
- CNKSR3 (CNKSR family member 3)
- MCL1 (MCL1 apoptosis regulator, BCL2 family member)
- LOC112694756 (uncharaterized LOC112694756)
- RPS3 (ribosomal protein S3)
- STC1 (stanniocalcin 1)
- RPLP1 (ribosomal protein lateral stalk subunit P1)
- FNDC3A (fibronectin type III domain containing 3A)
- RPL37A (ribosomal protein L37a)
- RPS6 (ribosomal protein S6)
- NBEA (neurobeachin)
- RPL8 (ribosomal protein L8)
- ENO1 (enolase 1)
- RPS8 (ribosomal protein S8)
- KCNB2 (potassium voltage-gated channel subfamily B member 2)
- CHGA (chromogranin A)
- TPM4 (tropomyosin 4)
- COL22A1 (collagen type XXII alpha 1 chain)
- PEG10 (paternally expressed 10)
- MT2A (metallothionein 2A)
- NKAIN2 (sodium/potassium transporting ATPase interacting 2)
- FOS (Fos proto-oncogene, AP-1 transcription factor subunit)
- RPS21 (ribosomal protein S21)
- GNAS (GNAS complex locus)
- RPL19 (ribosomal protein L19)
- CANX (calnexin)
- FUS (FUS DNA/RNA binding protein)
- RABGEF1 (RAB guanine nucleotide exchange factor 1)
- XRCC5 (X-ray repair cross complementing 5)
- RPL7 (ribosomal protein L7)
- RPS27A (ribosomal protein S27a)
- MYH9 (myosin heavy chain 9)
- RPLP0 (ribosomal protein lateral stalk subunit P0)
- PABPC1 (poly(A) binding protein cytoplasmic 1)
- SLC38A2 (solute carrier family 38 member 2)
- RPL11 (ribosomal protein L11)
- SF3B2 (splicing factor 3b subunit 2)
- RPL37 (ribosomal protein L37)
- RPL26 (ribosomal protein L26)
- S100A9 (S100 calcium binding protein A9)
- RPS19 (ribosomal protein S19)
- NR4A1 (nuclear receptor subfamily 4 group A member 1)
- UBB (ubiquitin B)
- PTCHD4 (patched domain containing 4)
- EEF2 (eukaryotic translation elongation factor 2)
- PKM (pyruvate kinase M1/2)
- ARL6IP1 (ARL6 interacting reticulophagy regulator 1)
- GDAP1 (ganglioside induced differentiation associated protein 1)
- FARP1 (FERM, ARH/RhoGEF and pleckstrin domain protein 1)
- MAP1B (microtubule associated protein 1B)
- HSPD1 (heat shock protein family D (Hsp60) member 1)
- RPL12 (ribosomal protein L12)
- RPL30 (ribosomal protein L30)
- SVIL (supervillin)
- RPL23 (ribosomal protein L23)
- RAB7A (RAB7A, member RAS oncogene family)
- KIF26B (kinesin family member 26B)
- YBX1 (Y-box binding protein 1)
- PSMA7 (proteasome 20S subunit alpha 7)
- EIF1 (eukaryotic translation initiation factor 1)
- BCL2 (BCL2 apoptosis regulator)
- HOMER1 (homer scaffold protein 1)
- CPE (carboxypeptidase E)
- HSPA9 (heat shock protein family A (Hsp70) member 9)
- RPL32 (ribosomal protein L32)
- RPL5 (ribosomal protein L5)
- NAV2 (neuron navigator 2)
- RPS16 (ribosomal protein S16)
- NRG1 (neuregulin 1)
- ATP5F1E (ATP synthase F1 subunit epsilon)
- TAF1D (TATA-box binding protein associated factor, RNA polymerase I subunit D)
- TMSB10 (thymosin beta 10)
- SETX (senataxin)
- GMDS (GDP-mannose 4,6-dehydratase)
- TXNRD1 (thioredoxin reductase 1)
- EIF4A1 (eukaryotic translation initiation factor 4A1)
- TMSB4X (thymosin beta 4 X-linked)
- RPL35 (ribosomal protein L35)
- P4HB (prolyl 4-hydroxylase subunit beta)
- RIMS2 (regulating synaptic membrane exocytosis 2)
- RPS27 (ribosomal protein S27)
- NSUN6 (NOP2/Sun RNA methyltransferase 6)
- ZFHX3 (zinc finger homeobox 3)
- EIF3H (eukaryotic translation initiation factor 3 subunit H)
- GPC6 (glypican 6)
- RPL38 (ribosomal protein L38)
- UBA52 (ubiquitin A-52 residue ribosomal protein fusion product 1)
- GNL3L (G protein nucleolar 3 like)
- KHDRBS1 (KH RNA binding domain containing, signal transduction associated 1)

Set: Procainamide (hydrochloride)_SHP-77
Procainamide (hydrochloride) perturbation in SHP-77 cell line (Tahoe Therapeutics)
